Gene list: CPC013 HEPG2 6H-km 01366-10.0
Species: Homo sapiens
Database: Enrichr library LINCS L1000 Chem Pert
Set type: genes differentially expressed after treatment with a drug or compound
Resource: https://clue.io/

Up-regulated or higher (45):
TRAM2, CACNG5, BCR, HTR5A, ASRGL1, CRB1, COQ8A, GABRB3, CREB1, SLC5A6, GYG2, PTMA, CCL25, FAM149B1, ADH5, TBC1D1, FFAR2, MVB12B, HDAC6, DPM2, SLC38A6, STMN1, ARHGAP35, IFT81, KLRC3,
HNRNPH2, ATP5PD, CHRNA9, JPT2, SH3BP5, PRKAG2, C5, DIAPH1, C11orf71, CDHR1, GAPDH, MAIP1, CCDC59, CACNG4, KIF5C, JUN, CARMIL1, FDFT1, DKK3, RBM15B

Down-regulated or lower (38):
DECR2, HSPH1, DUSP4, CDC42, ARHGAP28, P2RY2, EML3, AKR7A3, CNOT8, CEP290, BBIP1, DDR1, TUBB6, P2RY14, COPZ1, IL16, MAPK13, BZW1, GFI1B, HFE, ASGR1, ACAA1, NR0B1, NR0B2, RBCK1,
CD7, CNOT3, IDH3A, H2BC8, CENPC, MELK, KLHL20, ABR, KATNA1, ATG9A, CA12, ABHD2, DUSP6
